Organism: Homo sapiens
Source: Enrichr library Sciplex Drug Perturbation Signatures 2025
Set type: genes differentially expressed after treatment with a drug or compound
Resource: https://jaspar.elixir.no/

Up-regulated or higher (500):
PDGFD, LETMD1, PIN4, DSTN, RASSF3, ANO6, IGF2BP2, GRB10, IMMP2L, REV3L, CTNNA1, PTMS, CREBRF, PLOD2, TOP6BL, RFX2, KRCC1, TNFRSF10A, TCAIM, RPS11, LITAF, RABGAP1L, OPTN, UTY, DHX29,
DPP8, WDR37, MINDY2, MSRB3, VIM, BCAS1, PIK3CA, TENM3, RPLP0, EIF2AK4, TMEM106B, KAT2B, WNT7B, OS9, SELENOI, BAZ2B, CRK, CYP1B1, SQSTM1, PCED1B, RPL8, PGRMC2, SAMD4A, MLXIP, KRT8,
PDSS2, TNFAIP2, PAPPA, VCAN, PRKCSH, ZNF302, GNB1, BABAM2, SLC35F3, JAK1, KDM4C, MYO9A, ALPK2, SEMA3A, SUMF1, SSH2, CPPED1, ROCK1, MKLN1, ANKRD27, MARCKS, GOLPH3L, VPS13C, TRIO, SLC23A1,
ANXA4, FBXL17, CAPN2, ABTB3, KDM6A, MAST4, FXYD2, RPS5, WDR59, HSD17B14, BMPR1B, ABLIM1, TXNRD1, CMTM8, ENSA, DENND11, KANK2, SUSD1, N4BP2L2, ABHD3, ARFGEF1, PDE7A, COL4A3, OAZ2, UPF3A,
SH3RF1, USP9X, SLC41A2, LZIC, ZNF609, EPC1, TSKU, UHRF2, REEP5, ARL15, PTOV1, GAB2, TCF7L1, COG5, SESN3, SYNPO, EXOC6B, LOC112694756, DNAH14, ZFYVE9, EPB41L4A, ABL1, PLS3, FHIT, PHKB,
TNFAIP8, S100A11, GPC6, ARMH1, ECHDC2, ABCC4, PKIG, CDK6, PTEN, POLH, MIMS2, MAVS, WDR7, LHFPL2, NEDD4L, MICU1, RPS19, FER, EXOC4, SREBF2, OSBPL1A, PITPNC1, ILRUN, RPS6KA3, RASAL2,
ACTG1, TUBA1A, MYL6, RABGAP1, NTN4, RERE, AKAP13, GPHRA, ARHGAP12, GRB2, MLPH, ZBTB4, TMC7, PPP2R1A, TMEM184B, TIPARP, ELOVL1, PICALM, RPL35A, IL6R, DOCK7, CHMP2A, ASH1L, SANBR, ATG10,
CLIP1, ANKRD11, IL6ST, MECP2, PRKAR2A, RPS24, CDC42BPB, SPG11, TRAM1, MYOF, LAMP2, ATP6V0A1, RPL28, CDR2, PARD3B, RORA, RNF115, TBCE, WWTR1, RPS2, MLLT10, KIAA0319, WDR1, RXYLT1, ZNF236,
CASTOR2, PPP1R9A, EZH1, AKAP12, ST8SIA4, CA8, RPS9, PLPP1, BRK1, HPGD, NBR1, SERPINE1, ARHGAP9, GDNF, ECE1, MMAB, KMT5C, SEC31A, CAVIN1, YWHAB, WASF2, STXBP1, RBBP8, SAMTOR, GLIS3,
LRMDA, EPB41, RNF19A, BLVRB, DPH6, CYFIP2, NXN, QKI, SH2D4A, SFTPA2, BICC1, SERINC5, BRD10, PSEN1, MAP1B, LMNA, FMN1, MAP4, ARHGEF2, STX16, ALDH3A1, IFNAR2, PARD3, RIN2, WASHC4,
PLCB4, PGPEP1, ZC3H6, FTH1, RPLP1, ZFAND3, UTRN, LIMCH1, NCOA6, HDAC5, RSL24D1, STAG2, SOS2, LCOR, SUMF2, TLN1, FBXL7, PPP4R3A, RNF103-CHMP3, TAPBP, TMCC1, MAML2, VEZT, TFPI2, RAP1GAP,
BAX, KRT18, GNA13, SLC39A6, THADA, MPG, SYNJ2BP, TMOD3, RBMS2, CCDC91, FDXR, RPL29, THAP4, DSCAML1, SPATA6L, TNS3, CD109, RPL37, EXOC6, ACYP2, ZNF780B, JMJD1C, MBD5, RPS7, ZFHX3,
PLCB1, MDM2, RTF2, WSB1, GLG1, MAP3K13, IGSF1, MBNL1, MEGF9, BCL2L1, DTD1, FRK, SERP1, DNM1, NPEPPS, TRIM66, RPS17, UBXN2A, LMBR1, TTC3, SMAD3, DST, GPATCH2, MRPL13, REPS1,
IRS1, UBE2H, ERBIN, TMTC2, R3HDM2, HDAC8, MYO5A, AGTPBP1, RFX7, HECW1, USP53, BMPR2, TRERF1, TP53I3, ATRN, BCAS3, RASEF, PHF14, TAMM41, STK4, RPL15, IGSF11, PEBP1, ERBB4, PRSS23,
PTK2B, GSK3B, CST3, YIPF4, FGD6, ARFGEF2, PTPRM, CEMIP2, SYT1, SCD, HGSNAT, ITPRIPL2, SBF2, CSNK2A2, CHIC1, HLCS, NMRAL1, PCDH9, ACACA, NSRP1, HNF1A, KLHL5, APBB2, JOSD1, RPL27A,
CCND3, NR3C1, SSBP2, EXT1, ZFP64, CASK, GIPC1, TBC1D13, SERGEF, ALDH3B1, POGZ, ZNF280D, ZBTB20, KCNK6, NT5C2, KRT7, MAML3, EVI5, SPDYA, RNF38, ALCAM, DSC3, APP, CAND1, FLNA,
UBAP1, ATXN7L1, RAB6A, OSGIN2, H3-3B, CAMK1D, NUDT5, HEATR5B, CAMK2D, RPL7, COBL, ABL2, SIK3, S100A6, PARD6B, PLEKHH2, AKR1C3, TEAD1, FGD4, SSBP1, HEXA, GULP1, PTPRJ, TMEM65, RSBN1L,
CLHC1, DSTYK, KATNBL1, RPS23, RPL39, MYO1B, CYRIB, ALDH1A1, TBC1D5, PHLDA3, PROCR, ZDHHC9, DGKH, XIAP, RPS3, SLC9A7, MRTFA, LMCD1, EIF3H, PON3, CLU, HDAC1, RPS29, STAT4, CNTRL,
ATOSA, ELP2, ZNF33A, PDE4D, NINL, ZSWIM5, RPS4X, RPLP2, MLLT3, PARN, FRYL, ZDHHC20, ABHD2, MIA3, BAZ2A, RPL38, COP1, CTSD, LPP, RPL18, RALGAPA2, SIPA1L3, WBP2, CAV1, SVIL,
DENND1B, IREB2, HIP1, DNAAF9, TMEM156, PTPN14, PLCH1, TKT, NTS, FCHSD2, ITCH, S100A10, GPR39, ZBTB35, EREG, LGR4, JUP, LNPEP, YME1L1, FMNL2, ACOT11, AOPEP, MMP24, KMT2C, EPB41L1

Down-regulated or lower (500):
ABCC1, ABCC2, ABCC3, ABR, ACSL3, ACTN4, ADCY8, ADGRA3, AGAP1, AGFG1, AGR2, AK1, AKR1B10, AKR1C1, ANAPC5, ANKRD17, ANKRD44, ARHGAP11B, ARHGAP26, ARID1B, ASAP1, ASAP2, ASPH, ASPM, ASXL1,
ASXL2, ATAD2, ATAD5, ATP1A4, ATP1B1, ATP2A2, ATP2B1, ATXN2, AVPI1, B4GALT1, BASP1, BAZ1B, BHLHE40, BICDL1, BIRC6, BMP6, BRCA1, BRI3BP, BRIP1, C5, CA12, CACNA1D, CACNA2D1, CAMKMT, CANX,
CAPRIN1, CARS1, CATSPERB, CCDC138, CCDC88A, CCND1, CCT4, CD151, CD44, CDC27, CDK17, CDK5RAP2, CEACAM6, CENPE, CENPF, CENPK, CENPP, CEP128, CEP152, CEP350, CHCHD3, CHD8, CHGB, CKAP5, CLASP2,
CLDN2, CLIP2, CLNS1A, CLPTM1, CLTC, CMIP, CMSS1, CNTN1, CNTNAP3B, COPA, COX8A, CRIM1, CSDE1, CSGALNACT1, CTBP2, CTCF, CTTN, CUX1, CYP24A1, CYSTM1, DDX46, DEGS1, DEK, DENND1A, DENND4A,
DENND5B, DGKD, DHDDS, DHX36, DIAPH1, DIAPH3, DLG1, DLGAP3, ECPAS, ECT2, EDARADD, EFNA5, EGLN1, EHBP1, EIF4G1, EIF5AL1, ELF2, ELL2, ELMO1, ELOVL6, EML4, EPAS1, ERC2, ERCC6L2, ERRFI1,
ETF1, ETNK1, FAF1, FAF2, FAM13A, FAM13B, FAM20B, FANCA, FANCI, FANCL, FBXO11, FBXO28, FBXO42, FCGBP, FGA, FGFR1, FILIP1, FN1, FNDC3B, FOSL1, FRMD3, FTL, FTO, FUBP1, GABRB3,
GALNT14, GAPDH, GART, GATAD2B, GCLM, GCNT2, GGA2, GLYR1, GMDS, GMPS, GNPDA1, GOLGA4, GOLM1, GPATCH8, GPCPD1, GPRC5A, GPRIN3, GRAMD1A, GRAMD1B, GSPT1, GSR, HACD3, HDGF, HEATR1, HECTD1,
HELLS, HIF1A, HIPK2, HJURP, HLTF, HM13, HNRNPA2B1, HNRNPD, HNRNPF, HNRNPL, HNRNPM, HNRNPU, HP1BP3, HSP90AA1, HSP90B1, HSPA5, HSPA9, HSPD1, HUWE1, IARS1, IBTK, IGF2BP3, IGFBP3, ILF3, IMMT,
INTS7, IPO7, IPO9, IQGAP2, IRS2, ITGA6, ITGB1, ITSN2, KANK1, KANSL1, KANTR, KCNT2, KDELR1, KHSRP, KIAA1958, KIDINS220, KIF11, KIF14, KIF16B, KIF18A, KIF18B, KIF4A, KIFC3, KLF3, KLF5,
KNTC1, KPNA4, KPNB1, KYNU, LARGE1, LARP4, LDLR, LDLRAD4, LIN9, LPGAT1, LRIF1, LRIG1, LRP12, LRP6, LRP8, LRPPRC, LRRFIP1, LSM14A, LUC7L3, MAP2K4, MAP4K4, MAP7, MARCHF7, MARK3, MBTD1,
MCM8, MED13, MED13L, MEIS3, MELK, METTL16, MGA, MGLL, MGST3, MIS18BP1, MKI67, MLEC, MMS22L, MORF4L1, MPHOSPH10, MPHOSPH9, MPRIP, MSN, MTCL1, MTFMT, MTUS1, MUC5AC, MUC5B, MUSK, MYO10,
MYO19, MYO1E, N4BP1, NAA25, NARS2, NCAPG2, NCKAP1, NCKAP5, NCOR1, NECTIN2, NEDD9, NEIL3, NETO2, NFIB, NIBAN2, NIPSNAP1, NOLC1, NOP56, NOP58, NOSTRIN, NR4A1, NRCAM, NRG1, NSD2, NT5C3A,
NUCKS1, NUFIP2, NUP155, NUP210, NUP214, NUP98, NUSAP1, OGA, OLA1, OPHN1, OSBPL10, P3H2, P3H4, P4HB, PA2G4, PACS1, PANK2, PAQR5, PBX3, PCDHB16, PCM1, PCNX2, PDE10A, PDE3A, PDE4B,
PDE7B, PDE8A, PDIA3, PDIA4, PDLIM5, PFN1, PHLPP1, PIAS1, PIGU, PKM, PKP4, PLEKHA6, PM20D1, POLA1, POLR1A, POTEF, PPA2, PPARG, PPIB, PPP2R5A, PPP3CA, PPP6R2, PRC1, PRKCA, PRKDC,
PROC, PRPF8, PRR11, PRRC2C, PSD3, PSMA4, PSMD12, PTGES2, PTGES3, PTGR1, PTMA, PTPN12, PTPRA, PTPRG, PTRH2, PUM3, R3HDM1, RAB10, RAP1B, RAPH1, RBFOX3, RBL1, RBM14-RBM4, RBM39, RBM47,
RDH11, RDX, RFWD3, RHPN2, RNF216, RNF217, RPN2, RRBP1, RTTN, RUFY1, SCAF11, SEPTIN9, SERPINA2, SETD5, SETX, SFXN5, SH3D19, SIK2, SINHCAF, SKIL, SLA2, SLC12A2, SLC1A5, SLC22A3, SLC25A2,
SLC2A13, SLC38A1, SLC38A2, SLC39A11, SLC3A2, SLC44A1, SLTM, SMARCC1, SMC1A, SMC4, SMOX, SND1, SNRPD2, SOCS5, SON, SPATS2, SRFBP1, SRPK2, SRRM2, SSR1, ST3GAL3, ST6GAL2, STIL, STIP1, STT3B,
STX8, STXBP5, SUPT6H, SUZ12, SYNE2, TACC2, TADA2A, TAF2, TAGLN2, TANC2, TASOR2, TBC1D8, TBL1X, TCF12, TCF20, THOC2, THSD7A, THUMPD2, TM4SF1, TM4SF20, TMED10, TMEM245, TMPO, TNFRSF1A, TNPO1,
TNRC18, TOM1L1, TOP2A, TOPBP1, TPM4, TPR, TPT1, TPX2, TRIM28, TSC2, TUBA1B, TUBB4B, TUBGCP5, TXN2, UBA2, UBAP2, UBB, UBE2O, UBE3C, UGDH, USP14, USP3, USP32, USP34, USP37,
VASP, VCP, VDAC1, VMP1, VPS54, VRK1, WDHD1, WDR62, WNK1, WWC1, WWOX, XPO1, XPR1, XRCC5, YARS1, YWHAE, YWHAG, YWHAQ, YWHAZ, ZMPSTE24, ZMYM2, ZMYND8, ZNF407, ZNF562, ZNF638

Set: A549 BMS-536924 10UM 24H
